Organism: Homo sapiens
Source: Harmonizome dataset NIBR DRUG-seq U2OS MoA Box Gene Expression Profiles
Set type: drug perturbation
Association: gene-drug perturbation associations by differential expression of gene following drug perturbation
Measurement: gene expression by RNA-seq

Increased expression (3):
RHOG ALLC TUBB

Decreased expression (11):
- DCUN1D5 (defective in cullin neddylation 1 domain containing 5)
- TLE1 (TLE family member 1, transcriptional corepressor)
- NUP155 (nucleoporin 155)
- LIN52 (lin-52 DREAM MuvB core complex component)
- DYNC1LI2 (dynein cytoplasmic 1 light intermediate chain 2)
- NDUFAB1 (NADH:ubiquinone oxidoreductase subunit AB1)
- ARHGAP11A (Rho GTPase activating protein 11A)
- TMA16 (translation machinery associated 16 homolog)
- KAT6A (lysine acetyltransferase 6A)
- ATP1B3 (ATPase Na+/K+ transporting subunit beta 3)
- SEPTIN7 (septin 7)

Set: QE-48-NG07_10uM
Dose=10uM, 2-[4-[2-amino-4-(2-methylpropyl)-5-oxo-4H-imidazol-3-yl]-6-[4-[[4-[2-amino-4-(2-methylpropyl)-5-oxo-4H-imidazol-3-yl]-6-(diaminomethylideneamino)-1,3,5-triazin-2-yl]amino]anilino]-1,3,5-triazin-2-yl]guanidine, NPR1 agonist of the extracellular domain targeting NPR1 (Novartis, 25054688)
Link: https://pubchem.ncbi.nlm.nih.gov/compound/25054688
